Arbutin_CHP-212
Homo sapiens, Harmonizome dataset Tahoe Therapeutics Tahoe 100M Perturbation Atlas

Arbutin perturbation in CHP-212 cell line (Tahoe Therapeutics)

Set type: drug perturbation
Association: gene-drug perturbation associations by differential expression of gene following drug perturbation
Measurement: gene expression by RNA-seq

Increased expression (100):
- FNDC3B (fibronectin type III domain containing 3B)
- RPL3 (ribosomal protein L3)
- LPIN1 (lipin 1)
- HSP90AB1 (heat shock protein 90 alpha family class B member 1)
- GBE1 (1,4-alpha-glucan branching enzyme 1)
- SEPTIN9 (septin 9)
- DSCAM (DS cell adhesion molecule)
- UBR5 (ubiquitin protein ligase E3 component n-recognin 5)
- FMN1 (formin 1)
- MEF2A (myocyte enhancer factor 2A)
- CDH10 (cadherin 10)
- CSNK1A1 (casein kinase 1 alpha 1)
- PCBP2 (poly(rC) binding protein 2)
- DTNA (dystrobrevin alpha)
- MAP3K1 (mitogen-activated protein kinase kinase kinase 1)
- NAMPT (nicotinamide phosphoribosyltransferase)
- NALF1 (NALCN channel auxiliary factor 1)
- DST (dystonin)
- HELZ (helicase with zinc finger)
- FAM13A (family with sequence similarity 13 member A)
- MEIS2 (Meis homeobox 2)
- SSBP3 (single stranded DNA binding protein 3)
- ADGRG6 (adhesion G protein-coupled receptor G6)
- PTEN (phosphatase and tensin homolog)
- DIP2C (DIP2 acetate--CoA ligase C (putative))
- KCTD3 (potassium channel tetramerization domain containing 3)
- MACF1 (microtubule actin crosslinking factor 1)
- HIVEP2 (HIVEP zinc finger 2)
- NBAS (NBAS subunit of NRZ tethering complex)
- NREP (neuronal regeneration related protein)
- LIMCH1 (LIM and calponin homology domains 1)
- PRPF8 (pre-mRNA processing factor 8)
- PRKAR1A (protein kinase cAMP-dependent type I regulatory subunit alpha)
- ZNF292 (zinc finger protein 292)
- COPA (coat protein complex I subunit alpha)
- CANX (calnexin)
- VEGFA (vascular endothelial growth factor A)
- MYCN (MYCN proto-oncogene, bHLH transcription factor)
- DHX15 (DEAH-box helicase 15)
- INSIG2 (insulin induced gene 2)
- XPO1 (exportin 1)
- BCAT1 (branched chain amino acid transaminase 1)
- ARHGEF12 (Rho guanine nucleotide exchange factor 12)
- KDM4C (lysine demethylase 4C)
- HNRNPA2B1 (heterogeneous nuclear ribonucleoprotein A2/B1)
- SRRM2 (serine/arginine repetitive matrix 2)
- CSDE1 (cold shock domain containing E1)
- ACTR2 (actin related protein 2)
- FRMD6 (FERM domain containing 6)
- TENT5A (terminal nucleotidyltransferase 5A)
- ITPRID2 (ITPR interacting domain containing 2)
- PELI1 (pellino E3 ubiquitin protein ligase 1)
- SIK3 (SIK family kinase 3)
- ANO6 (anoctamin 6)
- HNRNPDL (heterogeneous nuclear ribonucleoprotein D like)
- HNRNPM (heterogeneous nuclear ribonucleoprotein M)
- USP34 (ubiquitin specific peptidase 34)
- EWSR1 (EWS RNA binding protein 1)
- CEMIP (cell migration inducing hyaluronidase 1)
- DDX6 (DEAD-box helicase 6)
- SCN9A (sodium voltage-gated channel alpha subunit 9)
- ADARB1 (adenosine deaminase RNA specific B1)
- HNRNPH3 (heterogeneous nuclear ribonucleoprotein H3)
- PDE4D (phosphodiesterase 4D)
- LDHA (lactate dehydrogenase A)
- FXR1 (FMR1 autosomal homolog 1)
- AFF4 (ALF transcription elongation factor 4)
- CCNL1 (cyclin L1)
- ZNF148 (zinc finger protein 148)
- ANKRD11 (ankyrin repeat domain 11)
- KCNT2 (potassium sodium-activated channel subfamily T member 2)
- ZMIZ1 (zinc finger MIZ-type containing 1)
- CTNNA1 (catenin alpha 1)
- TTC17 (tetratricopeptide repeat domain 17)
- TRIP12 (thyroid hormone receptor interactor 12)
- LUC7L3 (LUC7 like 3 pre-mRNA splicing factor)
- SF3B1 (splicing factor 3b subunit 1)
- PLEC (plectin)
- GNPDA1 (glucosamine-6-phosphate deaminase 1)
- MYCBP2 (MYC binding protein 2)
- BCLAF1 (BCL2 associated transcription factor 1)
- NCOR2 (nuclear receptor corepressor 2)
- BNIP3L (BCL2 interacting protein 3 like)
- SSBP2 (single stranded DNA binding protein 2)
- GOLGA4 (golgin A4)
- EFTUD2 (elongation factor Tu GTP binding domain containing 2)
- HNRNPA1 (heterogeneous nuclear ribonucleoprotein A1)
- NFE2L1 (NFE2 like bZIP transcription factor 1)
- REV3L (REV3 like, DNA directed polymerase zeta catalytic subunit)
- CD46 (CD46 molecule)
- ASAP1 (ArfGAP with SH3 domain, ankyrin repeat and PH domain 1)
- EIF4G1 (eukaryotic translation initiation factor 4 gamma 1)
- FNDC3A (fibronectin type III domain containing 3A)
- MYH9 (myosin heavy chain 9)
- GSK3B (glycogen synthase kinase 3 beta)
- PUM2 (pumilio RNA binding family member 2)
- PCMTD1 (protein-L-isoaspartate (D-aspartate) O-methyltransferase domain containing 1)
- CKAP5 (cytoskeleton associated protein 5)
- ENPP2 (ectonucleotide pyrophosphatase/phosphodiesterase 2)
- CCNG2 (cyclin G2)

Decreased expression (100):
- IGF2 (insulin like growth factor 2)
- GAPDH (glyceraldehyde-3-phosphate dehydrogenase)
- PTMA (prothymosin alpha)
- VIM (vimentin)
- AKAP12 (A-kinase anchoring protein 12)
- ACTG1 (actin gamma 1)
- RPL23 (ribosomal protein L23)
- EIF1 (eukaryotic translation initiation factor 1)
- RPLP1 (ribosomal protein lateral stalk subunit P1)
- RPS6 (ribosomal protein S6)
- RPL19 (ribosomal protein L19)
- RPL35A (ribosomal protein L35a)
- RPL34 (ribosomal protein L34)
- TMSB10 (thymosin beta 10)
- B2M (beta-2-microglobulin)
- RPS24 (ribosomal protein S24)
- RPL38 (ribosomal protein L38)
- IER3 (immediate early response 3)
- S100A6 (S100 calcium binding protein A6)
- FTL (ferritin light chain)
- RPS27A (ribosomal protein S27a)
- TPT1 (tumor protein, translationally-controlled 1)
- KPNB1 (karyopherin subunit beta 1)
- RPL37A (ribosomal protein L37a)
- RPL12 (ribosomal protein L12)
- HSP90B1 (heat shock protein 90 beta family member 1)
- RPL26 (ribosomal protein L26)
- RPLP0 (ribosomal protein lateral stalk subunit P0)
- RPL36 (ribosomal protein L36)
- HSPA5 (heat shock protein family A (Hsp70) member 5)
- RPS19 (ribosomal protein S19)
- HSP90AA1 (heat shock protein 90 alpha family class A member 1)
- RPL31 (ribosomal protein L31)
- VCL (vinculin)
- LMNA (lamin A/C)
- RPS3 (ribosomal protein S3)
- P4HB (prolyl 4-hydroxylase subunit beta)
- ARPC2 (actin related protein 2/3 complex subunit 2)
- H3-3B (H3.3 histone B)
- ST13 (ST13 Hsp70 interacting protein)
- ARID4B (AT-rich interaction domain 4B)
- TIMP3 (TIMP metallopeptidase inhibitor 3)
- RPS14 (ribosomal protein S14)
- RPS27 (ribosomal protein S27)
- PTPRD (protein tyrosine phosphatase receptor type D)
- RPL35 (ribosomal protein L35)
- CEP350 (centrosomal protein 350)
- EIF5B (eukaryotic translation initiation factor 5B)
- RPL30 (ribosomal protein L30)
- NME2 (NME/NM23 nucleoside diphosphate kinase 2)
- RPS21 (ribosomal protein S21)
- EGR1 (early growth response 1)
- RPS12 (ribosomal protein S12)
- NIPBL (NIPBL cohesin loading factor)
- RPS16 (ribosomal protein S16)
- COL1A1 (collagen type I alpha 1 chain)
- S100A9 (S100 calcium binding protein A9)
- RPS29 (ribosomal protein S29)
- DDX1 (DEAD-box helicase 1)
- ANKHD1 (ankyrin repeat and KH domain containing 1)
- RPL32 (ribosomal protein L32)
- SCD (stearoyl-CoA desaturase)
- VDAC1 (voltage dependent anion channel 1)
- RPS23 (ribosomal protein S23)
- RPS25 (ribosomal protein S25)
- RPL28 (ribosomal protein L28)
- TMTC2 (transmembrane O-mannosyltransferase targeting cadherins 2)
- RPS8 (ribosomal protein S8)
- HIP1 (huntingtin interacting protein 1)
- TPI1 (triosephosphate isomerase 1)
- IRF2BP2 (interferon regulatory factor 2 binding protein 2)
- KLF6 (KLF transcription factor 6)
- SSH2 (slingshot protein phosphatase 2)
- RPL36A (ribosomal protein L36a)
- HSPD1 (heat shock protein family D (Hsp60) member 1)
- CCND1 (cyclin D1)
- MARCKS (myristoylated alanine rich protein kinase C substrate)
- TRIB2 (tribbles pseudokinase 2)
- RPS15 (ribosomal protein S15)
- RPL37 (ribosomal protein L37)
- RPS13 (ribosomal protein S13)
- CTNND1 (catenin delta 1)
- HMGB2 (high mobility group box 2)
- LGALS1 (galectin 1)
- S100A10 (S100 calcium binding protein A10)
- RPL27 (ribosomal protein L27)
- STC1 (stanniocalcin 1)
- TPM4 (tropomyosin 4)
- HMGA1 (high mobility group AT-hook 1)
- PLAT (plasminogen activator, tissue type)
- RPL9 (ribosomal protein L9)
- ATP2B4 (ATPase plasma membrane Ca2+ transporting 4)
- GNAS (GNAS complex locus)
- RPS11 (ribosomal protein S11)
- FKBP10 (FKBP prolyl isomerase 10)
- CREBBP (CREB binding lysine acetyltransferase)
- UQCRB (ubiquinol-cytochrome c reductase binding protein)
- RPL8 (ribosomal protein L8)
- BMPR2 (bone morphogenetic protein receptor type 2)
- RHOBTB3 (Rho related BTB domain containing 3)
